Microglial Sensome Genes Changed In Old Vs Young Microglia PMID24162652
Homo sapiens, Enrichr library HDSigDB Human 2021

Study: PMID:24162652
Set type: gene signatures collected for Huntington's disease research
Resource: https://www.hdinhd.org/

Genes (50):
- P2RY12 (purinergic receptor P2Y12)
- PILRB (paired immunoglobin like type 2 receptor beta)
- CD52 (CD52 molecule)
- FCGR3A (Fc gamma receptor IIIa)
- CXCL16 (C-X-C motif chemokine ligand 16)
- FCRL1 (Fc receptor like 1)
- FCGR1BP (Fc gamma receptor Ib, pseudogene)
- C5AR1 (complement C5a receptor 1)
- CD74 (CD74 molecule)
- GPR160 (G protein-coupled receptor 160)
- STING1 (stimulator of interferon response cGAMP interactor 1)
- CMTM7 (CKLF like MARVEL transmembrane domain containing 7)
- CD22 (CD22 molecule)
- CCRL2 (C-C motif chemokine receptor like 2)
- CYSLTR1 (cysteinyl leukotriene receptor 1)
- IFITM1 (interferon induced transmembrane protein 1)
- ADORA3 (adenosine A3 receptor)
- TREM2 (triggering receptor expressed on myeloid cells 2)
- CD79B (CD79b molecule)
- FCGR3B (Fc gamma receptor IIIb)
- TYROBP (transmembrane immune signaling adaptor TYROBP)
- MYMK (myomaker, myoblast fusion factor)
- GPR183 (G protein-coupled receptor 183)
- PTAFR (platelet activating factor receptor)
- FCGR1A (Fc gamma receptor Ia)
- SLCO2B1 (solute carrier organic anion transporter family member 2B1)
- ECSCR (endothelial cell surface expressed chemotaxis and apoptosis regulator)
- LTF (lactotransferrin)
- CCR5 (C-C motif chemokine receptor 5)
- TNFRSF17 (TNF receptor superfamily member 17)
- CD53 (CD53 molecule)
- ADGRE1 (adhesion G protein-coupled receptor E1)
- SLC16A3 (solute carrier family 16 member 3)
- C3AR1 (complement C3a receptor 1)
- CLEC7A (C-type lectin domain containing 7A)
- FCRL2 (Fc receptor like 2)
- GPR34 (G protein-coupled receptor 34)
- SIGLEC6 (sialic acid binding Ig like lectin 6)
- FCGR2A (Fc gamma receptor IIa)
- CD33 (CD33 molecule)
- FCGR2B (Fc gamma receptor IIb)
- FCGR2C (Fc gamma receptor IIc (gene/pseudogene))
- SLC2A5 (solute carrier family 2 member 5)
- CD86 (CD86 molecule)
- IFNGR1 (interferon gamma receptor 1)
- TMEM37 (transmembrane protein 37)
- TLR6 (toll like receptor 6)
- TLR2 (toll like receptor 2)
- P2RY13 (purinergic receptor P2Y13)
- IFITM3 (interferon induced transmembrane protein 3)
